# CPC007 PC3 24H-ncgc00183226-01-10.0

Organism: Homo sapiens
Source: Enrichr library LINCS L1000 Chem Pert
Set type: genes differentially expressed after treatment with a drug or compound
Resource: https://clue.io/

Up-regulated or higher (50):
- ANKRA2 (ankyrin repeat family A member 2)
- TLCD3A (TLC domain containing 3A)
- PTMA (prothymosin alpha)
- PPP1R14B (protein phosphatase 1 regulatory inhibitor subunit 14B)
- EMC7 (ER membrane protein complex subunit 7)
- CCND2 (cyclin D2)
- NR3C2 (nuclear receptor subfamily 3 group C member 2)
- PLXDC1 (plexin domain containing 1)
- PKLR (pyruvate kinase L/R)
- CYP2R1 (cytochrome P450 family 2 subfamily R member 1)
- BIRC3 (baculoviral IAP repeat containing 3)
- PHKB (phosphorylase kinase regulatory subunit beta)
- DCAF11 (DDB1 and CUL4 associated factor 11)
- WNT7A (Wnt family member 7A)
- PAX4 (paired box 4)
- APAF1 (apoptotic peptidase activating factor 1)
- KBTBD2 (kelch repeat and BTB domain containing 2)
- CORO1A (coronin 1A)
- ADAMTS8 (ADAM metallopeptidase with thrombospondin type 1 motif 8)
- WSB2 (WD repeat and SOCS box containing 2)
- ODR4 (odr-4 GPCR localization factor homolog)
- ASMTL (acetylserotonin O-methyltransferase like)
- CTBP2 (C-terminal binding protein 2)
- EI24 (EI24 autophagy associated transmembrane protein)
- EDA2R (ectodysplasin A2 receptor)
- REEP4 (receptor accessory protein 4)
- DYRK2 (dual specificity tyrosine phosphorylation regulated kinase 2)
- ARHGAP22 (Rho GTPase activating protein 22)
- RPA1 (replication protein A1)
- ASGR2 (asialoglycoprotein receptor 2)
- PSMB5 (proteasome 20S subunit beta 5)
- CCR1 (C-C motif chemokine receptor 1)
- PIGF (phosphatidylinositol glycan anchor biosynthesis class F)
- P4HA2 (prolyl 4-hydroxylase subunit alpha 2)
- NR3C1 (nuclear receptor subfamily 3 group C member 1)
- ADH5 (alcohol dehydrogenase 5 (class III), chi polypeptide)
- APOC4 (apolipoprotein C4)
- NPEPL1 (aminopeptidase like 1)
- RREB1 (ras responsive element binding protein 1)
- ARHGAP19 (Rho GTPase activating protein 19)
- DPYSL4 (dihydropyrimidinase like 4)
- CDKN2D (cyclin dependent kinase inhibitor 2D)
- TAF1A (TATA-box binding protein associated factor, RNA polymerase I subunit A)
- ATXN10 (ataxin 10)
- BCL7C (BAF chromatin remodeling complex subunit BCL7C)
- LAMA2 (laminin subunit alpha 2)
- ITGB2 (integrin subunit beta 2)
- KCNJ3 (potassium inwardly rectifying channel subfamily J member 3)
- ADD3 (adducin 3)
- VAV3 (vav guanine nucleotide exchange factor 3)

Down-regulated or lower (34):
ZNHIT2 ZNF787 ACTB GIT2 ZMIZ1 CES3 TM9SF3 CIAO3 ZNF783 ATP8B4 DHRS2 ZNF79 ALAD LSR CD300A ZNF862 ZNHIT6 DHX29 KCND3 CDC6 MYL9 AMZ2 TGFBR2 ZNF232 ZNHIT3
TMEM267 ATXN7L1 DUSP3 CD7 OPLAH BECN1 CD79B GPX1 ATP7A
